Organism: Homo sapiens
Source: Harmonizome dataset LINCS L1000 CMAP CRISPR Knockout Consensus Signatures
Set type: gene perturbation
Association: gene-gene associations by differential expression of gene A following perturbation of gene B
Measurement: gene expression by L1000 assay

Increased expression (250):
SFRP1, NVL, SERPINE2, TUBB2A, TCTA, JCHAIN, PUF60, RNF167, RAI14, ERMP1, MBOAT7, OPN3, EIF1AY, H1-2, FABP7, COL5A2, SERPINB9, DEGS1, DDX3Y, PGK1, CLPX, RFTN1, ALDH1A3, SCGB1D2, RRAGD,
VNN1, KDM5D, ERAP2, UBE2J1, HSPA2, NPR3, ATP6V1D, LGR4, MMP12, IGF2BP3, PLOD2, RORA, HOPX, ATP6V1A, UCHL1, LAMP3, IMPA2, DDX10, PCK1, TCF4, CLDN8, LCK, KLHL21, CTSV, PDZD2,
ENPP2, IFITM3, WWTR1, DUSP2, ALDH5A1, NDRG1, SPINK2, NCALD, SGCE, SCGB2A2, FABP1, HPRT1, PSIP1, HOXB6, SLAMF7, RAB11FIP1, PEG10, RARRES1, PDLIM1, FOXO1, CD59, FNBP1, EDN1, SLC26A3, NID2,
NFATC3, TLE4, KLHL24, USP6NL, GAS1, NBL1, PROM1, MPHOSPH8, EDN3, GPNMB, CTSC, NEBL, KLK5, ACTA2, HLTF, PLAGL1, SAP18, CRABP1, MME, CYBRD1, KYNU, SLC25A46, LORICRIN, GALNT12, CDSN,
SLC7A1, IGSF3, ANTXR1, ATP8A1, KLF6, SLC1A1, MIPEP, CCL20, ENO1, COLEC12, CALML5, LITAF, BLNK, ATP11B, KRT1, CITED2, DCK, PRDX1, ABCG1, ESD, KLHL9, PSMD10, EGLN3, PCNA, MFNG,
EXPH5, HSD11B2, RIOX2, SOX10, CGGBP1, UFM1, DIRAS3, SPRED2, AKR1B10, ENDOD1, MXI1, ATF7IP, BAMBI, C14orf132, PRPF4, IQGAP2, SPP1, TNFRSF17, ACLY, PDGFD, GREB1, CFLAR, CD19, FTH1, IL15,
AMMECR1, EAF2, PEG3, LY75, CYP26B1, HPS5, GSTP1, MAOB, TTTY15, AVPI1, MZB1, CAV2, CCDC68, GM2A, OCRL, MAF, ANK3, TXN, GPC3, SEL1L3, ATF4, ASS1, FMO1, VDAC2, CXCL13,
SMCO4, LAMA4, MAGEB2, COL4A5, DHRS7, CMAHP, SNHG32, TFDP2, PACSIN2, TMEM255A, GLS, TFRC, VAPA, APOD, NAP1L1, SERPINB2, IDO1, GASK1B, SNRPB, TMPRSS2, SI, DCBLD2, CRYBG3, ABLIM1, CCN2,
TARBP1, DMAC2L, ALDH1A1, G3BP1, MS4A12, IKZF1, TPD52, ITGA5, MS4A1, UBL3, PIM1, GNPTAB, CTNNAL1, MAGED1, RGS4, SEMA4D, COG7, SMAD2, KRT2, RGS13, CXCL5, ARHGAP25, GALC, TUBB6, MCAM,
ST14, GNAS, SLC16A1, UBQLN2, CPA4, DSG1, ABCA8, ADAMDEC1, POLG2, CRYAB, PLS1, SIK1, VAMP1, ATP9A, NAV3, DMXL1, AMPD3, TAX1BP3, ID3, ALDH6A1, NPC2, RHOH, TMEM254, PDLIM2, CYCS

Decreased expression (249):
S100A8, S100A9, OLFM4, TCN1, CST3, LTF, MNDA, LYZ, FGFR3, GRIA2, S100P, ALOX5, TXNDC9, AGR2, GPX2, EEF1A2, HSPB8, CFB, AGT, CD163, TBC1D9, DES, RHOB, MS4A6A, ISG15,
SERPINA1, CYP1B1, S100A12, CEACAM6, KRT15, IFIT1, LGR5, PLTP, PRDX2, UBE3C, ESR1, VAMP8, FPR1, TYROBP, GNG11, SCD5, CES1, SLC5A6, F13A1, FCN1, CYP2B6, LCN2, HSPA1A, PSCA, TFF1,
DACH1, RRM2, CLU, MECOM, LGALS13, RNASE6, PYCARD, SMC1A, CDC45, TIMP3, MS4A3, MPO, CCP110, CSTA, PLBD1, DENND2D, RPL26L1, ACYP2, MS4A4A, PMM2, TNNT1, ADAT1, CFD, THBS4, ADIRF,
CD74, UCP2, MNAT1, C3AR1, CCNB2, PKP4, PENK, PLN, KLF2, CD14, NSDHL, APOLD1, CXCL12, NPY1R, VSIG4, ELN, GLUL, SCAND1, PLK1, DEFA4, PCSK1N, NAMPT, NIBAN1, ELANE, IRF9,
TMOD1, RAMP1, LCMT2, SLCO3A1, IFI6, MGST2, UPK1B, NPAS2, TLR2, FILIP1L, PCP4, DYNLT1, FCGR2A, LYPD1, MMP8, CXCL14, HYOU1, DPM3, SLN, CRISP3, XPO7, TPD52L1, GSTZ1, G0S2, CHST2,
SOX9, CPB1, CYP1A2, TSPYL5, BTF3P11, AIF1, OBSL1, TPPP3, STEAP3, RNASE2, TIMM9, IFI30, HMGN3, FCER1G, SULT1A1, OAS3, TMEM176B, FJX1, REEP5, ABAT, MRPL33, MMP7, SLC30A1, CDC34, SRGN,
ASGR2, SCUBE2, MAP4K3, GUSBP3, AZU1, FZD10, ZNF652, ASCL1, LUM, IDH2, PLIN2, CYBA, SPINK1, KCTD12, HGSNAT, SERPINB8, FCGRT, MXRA5, PGGHG, CHMP4A, POLR3K, PRR14, ANXA10, KRT19, PARP12,
CDC42EP4, NINJ2, PPM1H, ELOB, ECI1, CAMP, CASP3, RMND1, PDE4A, FCGR2B, PPP3R1, SOX11, PAK1, PAN2, PPARG, DCPH1, MANSC1, MSMB, REG1A, CENPU, TLE1, NME3, TMEM87A, ZNF552, CFP,
CACNA2D2, VPS28, XAF1, CEMIP, MERTK, TLR4, KIF14, CANT1, NRGN, PPP2R5E, TLE5, SELENBP1, ORM1, TNFSF10, PCTP, NUSAP1, ZNF467, S100A11, BAG3, AZGP1, EOGT, CHD7, ZWINT, PAXIP1, HMBS,
DDX21, CSF1R, MYL1, ABCC3, PRUNE2, CASP1, LRP4, APOC1, MT3, TFF3, CEACAM8, EPS8, LGALS1, SLC35D1, IGF1, PSRC1, SULF1, BRINP2, SCO2, RNASE3, C3, CNN1, CTSZ, CCR2

Gene set: CSAD
cysteine sulfinic acid decarboxylase. This gene encodes a member of the group 2 decarboxylase family. A similar protein in rodents plays a role in multiple biological processes as the rate-limiting enzyme in taurine biosynthesis, catalyzing the decarboxylation of cysteinesulfinate to hypotaurine. Alternatively spliced transcript variants encoding multiple isoforms have been observed for this gene. [provided by RefSeq, Sep 2011] (NCBI Entrez Gene Database, 51380)
Link: https://ncbi.nlm.nih.gov/gene/51380
